bufexamac-7413
Homo sapiens, Harmonizome dataset CMAP Signatures of Differentially Expressed Genes for Small Molecules

Set type: small molecule perturbation
Association: gene-small molecule associations by differential expression of gene following small molecule perturbation
Measurement: gene expression by microarray

Increased expression (100):
- AAMDC (adipogenesis associated Mth938 domain containing)
- ADAP1 (ArfGAP with dual PH domains 1)
- ADM2 (adrenomedullin 2)
- AKAP17A (A-kinase anchoring protein 17A)
- ANGPTL2 (angiopoietin like 2)
- ANKEF1 (ankyrin repeat and EF-hand domain containing 1)
- APBB2 (amyloid beta precursor protein binding family B member 2)
- ARIH2 (ariadne RBR E3 ubiquitin protein ligase 2)
- ATF7IP (activating transcription factor 7 interacting protein)
- ATN1 (atrophin 1)
- ATOSB (atos homolog B)
- BAHD1 (bromo adjacent homology domain containing 1)
- BBS9 (Bardet-Biedl syndrome 9)
- BLTP1 (bridge-like lipid transfer protein family member 1)
- BTRC (beta-transducin repeat containing E3 ubiquitin protein ligase)
- CCL22 (C-C motif chemokine ligand 22)
- CD47 (CD47 molecule)
- CD6 (CD6 molecule)
- CHST11 (carbohydrate sulfotransferase 11)
- CLDN1 (claudin 1)
- CNGB3 (cyclic nucleotide gated channel subunit beta 3)
- COQ7 (coenzyme Q7, hydroxylase)
- CYP2A6 (cytochrome P450 family 2 subfamily A member 6)
- DCAF4 (DDB1 and CUL4 associated factor 4)
- DNMT3A (DNA methyltransferase 3 alpha)
- DOK4 (docking protein 4)
- DST (dystonin)
- DUSP13B (dual specificity phosphatase 13B)
- ESRRA (estrogen related receptor alpha)
- FEZ1 (fasciculation and elongation protein zeta 1)
- FGF4 (fibroblast growth factor 4)
- FGFR4 (fibroblast growth factor receptor 4)
- FOXO1 (forkhead box O1)
- FSTL3 (follistatin like 3)
- FUT4 (fucosyltransferase 4)
- FUT7 (fucosyltransferase 7)
- GM2A (ganglioside GM2 activator)
- GOLGA2 (golgin A2)
- GOSR2 (golgi SNAP receptor complex member 2)
- GRK2 (G protein-coupled receptor kinase 2)
- HAPLN1 (hyaluronan and proteoglycan link protein 1)
- HFE (homeostatic iron regulator)
- HSPA12A (heat shock protein family A (Hsp70) member 12A)
- IFT54 (intraflagellar transport 54)
- IKBKB (inhibitor of nuclear factor kappa B kinase subunit beta)
- IKZF1 (IKAROS family zinc finger 1)
- IKZF5 (IKAROS family zinc finger 5)
- IL4R (interleukin 4 receptor)
- INPP4A (inositol polyphosphate-4-phosphatase type I A)
- KIF3C (kinesin family member 3C)
- KLF6 (KLF transcription factor 6)
- KLHL25 (kelch like family member 25)
- KLHL26 (kelch like family member 26)
- KYAT1 (kynurenine aminotransferase 1)
- LIG4 (DNA ligase 4)
- LIMK1 (LIM domain kinase 1)
- MAN1C1 (mannosidase alpha class 1C member 1)
- MAPK8 (mitogen-activated protein kinase 8)
- MAST2 (microtubule associated serine/threonine kinase 2)
- NAAA (N-acylethanolamine acid amidase)
- NECTIN3 (nectin cell adhesion molecule 3)
- NELL2 (neural EGFL like 2)
- NIPAL2 (NIPA like domain containing 2)
- PADI1 (peptidyl arginine deiminase 1)
- PBXIP1 (PBX homeobox interacting protein 1)
- PCDHB8 (protocadherin beta 8)
- PIK3CD (phosphatidylinositol-4,5-bisphosphate 3-kinase catalytic subunit delta)
- PLCG2 (phospholipase C gamma 2)
- PLK4 (polo like kinase 4)
- POFUT1 (protein O-fucosyltransferase 1)
- POU4F1 (POU class 4 homeobox 1)
- PTBP3 (polypyrimidine tract binding protein 3)
- PVR (PVR cell adhesion molecule)
- RAB36 (RAB36, member RAS oncogene family)
- RAB3A (RAB3A, member RAS oncogene family)
- RAB3D (RAB3D, member RAS oncogene family)
- RANBP3 (RAN binding protein 3)
- SERPINB9 (serpin family B member 9)
- SGPL1 (sphingosine-1-phosphate lyase 1)
- SLC11A2 (solute carrier family 11 member 2)
- SLC7A11 (solute carrier family 7 member 11)
- SMAD1 (SMAD family member 1)
- SPDEF (SAM pointed domain containing ETS transcription factor)
- SPPL2B (signal peptide peptidase like 2B)
- SSX2IP (SSX family member 2 interacting protein)
- ST3GAL5 (ST3 beta-galactoside alpha-2,3-sialyltransferase 5)
- STK4 (serine/threonine kinase 4)
- SULT4A1 (sulfotransferase family 4A member 1)
- TGM2 (transglutaminase 2)
- TNFAIP1 (TNF alpha induced protein 1)
- TOM1 (target of myb1 membrane trafficking protein)
- TPP2 (tripeptidyl peptidase 2)
- TRIM36 (tripartite motif containing 36)
- TRIM52 (tripartite motif containing 52)
- TTC28 (tetratricopeptide repeat domain 28)
- ULBP2 (UL16 binding protein 2)
- USP34 (ubiquitin specific peptidase 34)
- VDR (vitamin D receptor)
- VLDLR (very low density lipoprotein receptor)
- ZNF141 (zinc finger protein 141)

Decreased expression (100):
ABCC5 ABLIM3 ABTB2 ACTR3B AP3M2 B4GALNT1 BATF BCL2L2 CAMTA2 CAPN15 CARD8 CASD1 CCDC15 CDC7 CHST10 CISH COL9A2 CPPED1 CRABP1 CUEDC1 CYP20A1 CYP27B1 DDX31 DHRS3 ENTPD7
ERN2 FOXRED2 GAB2 GMPPA GNL3LP1 GRB7 GSTT1 HIRIP3 HMGCL HOXC11 ITGA5 KATNBL1 LHPP LRFN3 LY6G5C MAP3K20 MTARC1 MYO1E NAT9 NRSN2 NUDT13 NUP42 OGFRL1 OR7E156P PCSK7
PER3 PEX26 PLEK2 POLR3D PP14571 PSME3IP1 PSTPIP2 PTPRG QSOX1 RAB32 RAB5B RAPGEF6 RASSF1 RFTN1 RNF121 RRP1 SARS2 SCD5 SH2D4A SH3BGR SHARPIN SIK1 SIRT2 SLC25A23 SNIP1
SOX3 SPATA20 SPOUT1 TCTA TET3 TFAP4 TGFBI TINF2 TMEM187 TMEM254 TNRC6B TRABD TRAPPC14 TRAPPC2 TRIOBP TUBA3C TUBGCP5 TXLNA UBQLN4 USP6NL XPC ZFHX3 ZMAT5 ZNF23 ZNHIT2
